BRD-K98720112
Homo sapiens, Harmonizome dataset LINCS L1000 CMAP Chemical Perturbation Consensus Signatures

Set type: small molecule perturbation
Association: gene-small molecule associations by differential expression of gene following small molecule perturbation
Measurement: gene expression by L1000 assay

Increased expression (195):
PAFAH1B1, COL1A1, WNT2B, EPHB4, COL5A1, F2, F9, B4GALT5, SFN, BAAT, COL3A1, B4GALT2, ARHGAP6, ITSN1, MSL1, SERPINA10, SOX12, COL1A2, SLC22A7, SOX13, LUM, LAMA4, RPS14, PDGFRB, ESF1,
FAM168B, SERPINC1, ZNF282, STAT6, ZYX, PTGIS, PAXIP1, CHRD, THPO, COL4A1, MAP3K6, SLC4A2, VGLL3, C9, C8A, COL16A1, KCND3, EGFL7, FGF7, COL18A1, HAO1, SERPINF2, CTDNEP1, VTN, IL13,
ARHGAP35, DENND5B, CFHR4, MSC, IL12B, ST3GAL2, LPA, GCKR, SMARCE1, SHISAL1, H6PD, PA2G4, CAPN15, NR1I2, BGN, ELAC2, MTTP, F11, CLUH, CHD4, LTA, C8B, BHMT2, CES1, SMTN,
NR1I3, ATP5F1D, PDLIM7, PARP3, SLC2A2, PPRC1, NHERF2, CYP4F3, PEX14, MYO5A, WNT5A, TBL3, IGFBP1, EXOC2, NID1, OGDHL, ZNF512B, LRRC32, IFI16, CFHR5, FLNA, ITIH1, LAMB1, PHB2, LY6G6D,
CAVIN1, KLF7, CYP2A6, F12, IGFBP4, UBE3C, TLE2, FAAP24, DALRD3, CPN1, PSG6, EML2, MUS81, POGLUT2, PFN1, KRT6A, ITIH3, CYP3A4, SULT2A1, PKM, CTIF, KCTD15, GTF2IRD1, PCDHGB4, PRDM5,
DKC1, RHOB, DHX30, RPS2, FCN3, CYP2D7, SLC36A1, LRFN3, AGGF1, NACC2, FKBP9, KALRN, DBN1, ALAS1, ZDHHC18, DHRS1, APCS, KIF3B, E2F3, APOC3, CARD10, VPS72, FSTL3, SERPIND1, SLC35C1,
POLD2, KEAP1, RMND5B, LMNA, C11orf24, PLXNB1, PKP3, GYS2, CENPB, GPSM2, APOF, ORAI2, PXDC1, MCM3, AFM, RNF31, PTMS, APOA4, SMG6, CACNA1C, WDR82, LRFN4, PLSCR4, EXTL3, MPPED1,
SMARCD1, PBX2P1, TNFRSF8, MED22, FAAP100, IL22, ALKBH4, CRMP1, EDNRA, CYP2C9, NMT1, ROCK2, MVP, DIXDC1, SCAF11, GPX2, CDC42EP3, CEP72, LRP5, RHOC

Decreased expression (160):
NUCB2, EAF2, TMCO1, PNP, ERO1B, CRELD2, FDFT1, CD8A, SIGLEC7, ZMYM5, COX5B, TM6SF1, UBR7, NDUFA1, AIF1, SGPP1, CIITA, BIRC3, ADCYAP1R1, SPIB, LONRF3, PADI2, CHPT1, SSR4, ERP44,
LSM3, PTTG1IP, MTRF1, PRKAR2B, ACTN2, MPPE1, PLGRKT, MYBPC1, CATSPERB, CLEC4A, ADORA3, PRIM2, MS4A6A, SNX29, ZNF211, CREG1, PAK3, YY1, MGAT4A, OSER1, RNASET2, NDUFB1, SERPINI1, PDK3, GLRX,
FRMD4A, CSF1R, NANS, OVGP1, TTC13, SLC46A3, JAKMIP2, ME1, ATG16L1, ALDH2, EMP2, ACSBG1, SYK, CASQ1, CCDC7, ATXN2L, DHRS7, LMO2, FAM163A, COX7B, IKZF5, APOBEC2, LILRB4, NAA16, UQCRQ,
NDUFA2, TMEM59, MTHFD2, WIF1, FIG4, CD1A, SNX3, TENT5A, ABHD3, ARL6IP1, ARK2N, PARD6B, BIN2, MYOZ2, CPE, GABARAPL2, ZNF222, PSMA6, AMPD3, SH2B3, BLVRB, MRPL36, SPCS1, CNNM4, EMC7,
EMC3, DOLPP1, ASTN1, BEST2, PTPN22, PPP1CC, ATG7, FCER1G, SLCO1C1, CNGB3, IDI1, MYH6, SEMA6D, TMEM242, MFSD1, KLRK1, PARM1, CCNG2, ISCU, ZNF10, TBX19, PHOX2B, SAP30, ATP6V1D, CENPU,
TBX10, NPL, BTK, SPRING1, ATP6V0A2, UBE2B, FGL2, CD160, RGS2, RHOH, EIF2S2, RAD51AP1, ARF4, TNFRSF11A, PSMC2, HAND2-AS1, MILR1, CCDC28A, TMEM70, MTERF4, TBPL1, TRAF3IP3, HPGDS, EIF1B, ASB7,
ACSF2, NGLY1, TLR2, GNG7, CLN5, POM121L2, PNRC1, KCNA2, LY86, MAP3K13
